Gene set: PLS3
Species: Homo sapiens
Database: Harmonizome dataset CM4AI KOLF21J CRISPRi Gene Perturbation Atlas
Description: plastin 3. Plastins are a family of actin-binding proteins that are conserved throughout eukaryote evolution and expressed in most tissues of higher eukaryotes. In humans, two ubiquitous plastin isoforms (L and T) have been identified. Plastin 1 (otherwise known as Fimbrin) is a third distinct plastin isoform which is specifically expressed at high levels in the small intestine. The L isoform is expressed only in hemopoietic cell lineages, while the T isoform has been found in all other normal cells of solid tissues that have replicative potential (fibroblasts, endothelial cells, epithelial cells, melanocytes, etc.). The C-terminal 570 amino acids of the T-plastin and L-plastin proteins are 83% identical. It contains a potential calcium-binding site near the N terminus. Alternate splicing results in multiple transcript variants.[provided by RefSeq, Feb 2010] (NCBI Entrez Gene Database, 5358)
Set type: gene perturbation
Association: gene-gene perturbation associations by differential expression of gene A following perturbation of gene B
Measurement: gene expression by RNA-seq

Increased expression (184):
DOK7, TSHZ1, SLC26A9, HEATR9, PIGZ, PTPN7, TPPP2, CXCR5, SPATA25, ALOXE3, KLF4, TRPM1, ARL5C, SLC28A2, SCGN, GNG8, RIIAD1, GOLGA8N, USH1G, MINDY4B, FOXP2, CFAP107, ERVV-2, OR2A1, TBPL2,
SPINK6, TMPRSS11A, PCDHB7, SELPLG, TM4SF1, PLIN1, GPR55, LRRC55, FFAR4, SULT6B1, LIMD2, IL2RA, NCCRP1, LRRC63, TTLL8, CRX, OR7A17, TDRD9, C1orf141, STRA8, PECAM1, GPR26, SLC30A4, GPR22, PAX6,
PDE7B, LRRC56, FABP9, LOC124900192, MDFIC2, OR52K2, SMPX, IQCF3, CYP2C9, SLC2A5, TRPC7, AANAT, LTB4R2, TYROBP, BGN, DEFB108B, H2BC3, CLEC20A, AKAIN1, F5, GATA1, GATA6, FPR1, SPDYE6, SLFN14,
IL1R1, TUBA3E, FCER2, ADGRG1, GDF10, SLC9A3, HEBP1, FOXI2, ALG10B, IL1RN, LRRC72, COX8C, LTK, RHEX, GSDMC, CLEC4D, TRADD, GLT1D1, PCP2, RESP18, CTAGE15, CST4, AHDC1, EDN1, OXGR1,
CNTF, BRDT, PTGIR, CCL27, GP1BB, APOH, CPO, IL36R, SNX31, OR52N1, GOLGA8K, SRD5A2, LRRN4, KCNA1, EFCC1, OR13G1, TRIM7, DCN, QRFP, PSG5, CTRB1, NT5DC4, RNF225, KCNN4, VWA3B,
ODF4, CHRFAM7A, SMYD1, HCAR1, GCM2, ANGPTL5, PSMA8, TRPM5, CHRNB3, OR5A2, CCDC83, PASD1, TTC36, AOC1, APOL4, MRC1, AGR3, SUN3, ACKR2, PLGLB2, IFNK, AMER2, APOL6, YIF1B, GAGE10,
TWIST2, GREM2, TRIM45, GARS1, SSUH2, PPP1R8, NLRP12, MYO1C, ALDH1A2, RAMP2, OPLAH, ATP2B3, FLAD1, CCDC92, SDS, BAHCC1, LARP1, PFDN2, TLE6, DDX49, ZNF296, NAT10, DNMT3A, SLC16A7, TRIOBP,
ATP6V1C2, MRPS10, HCCS, MYO19, KLHL29, SEL1L3, CDH23, ABTB2, TAF1B

Decreased expression (97):
- TMEM200C (transmembrane protein 200C)
- LRFN1 (leucine rich repeat and fibronectin type III domain containing 1)
- ARG1 (arginase 1)
- GSG1L (GSG1 like)
- SMIM10L2A (small integral membrane protein 10 like 2A)
- PLAC8L1 (PLAC8 like 1)
- ANKRD46 (ankyrin repeat domain 46)
- CAMLG (calcium modulating ligand)
- BBIP1 (BBSome interacting protein 1)
- KCNRG (potassium channel regulator)
- LRG1 (leucine rich alpha-2-glycoprotein 1)
- TMT1B (thiol methyltransferase 1B)
- SLC39A4 (solute carrier family 39 member 4)
- CPB2 (carboxypeptidase B2)
- NUDT18 (nudix hydrolase 18)
- TMEM121 (transmembrane protein 121)
- BTBD19 (BTB domain containing 19)
- ADAM33 (ADAM metallopeptidase domain 33)
- UGT1A8 (UDP glucuronosyltransferase family 1 member A8)
- HCRTR1 (hypocretin receptor 1)
- H4C12 (H4 clustered histone 12)
- ADGRG3 (adhesion G protein-coupled receptor G3)
- NPFF (neuropeptide FF-amide peptide precursor)
- IRF5 (interferon regulatory factor 5)
- CATSPERT (catsper channel auxiliary subunit tau)
- FOLR1 (folate receptor alpha)
- CHRNG (cholinergic receptor nicotinic gamma subunit)
- ZNF492 (zinc finger protein 492)
- ADAM32 (ADAM metallopeptidase domain 32)
- MUC6 (mucin 6, oligomeric mucus/gel-forming (gene/pseudogene))
- LRRC38 (leucine rich repeat containing 38)
- C2CD4D (C2 calcium dependent domain containing 4D)
- P2RY13 (purinergic receptor P2Y13)
- NPIPB15 (nuclear pore complex interacting protein family member B15)
- ARHGAP15 (Rho GTPase activating protein 15)
- DCAF12L2 (DDB1 and CUL4 associated factor 12 like 2)
- KMO (kynurenine 3-monooxygenase)
- KCNA2 (potassium voltage-gated channel subfamily A member 2)
- CDHR4 (cadherin related family member 4)
- C17orf107 (chromosome 17 open reading frame 107)
- CCNA1 (cyclin A1)
- STIL (STIL centriolar assembly protein)
- UBE2Z (ubiquitin conjugating enzyme E2 Z)
- PYCR2 (pyrroline-5-carboxylate reductase 2)
- MAF1 (MAF1 negative regulator of RNA polymerase III)
- ARSL (arylsulfatase L)
- PCDH20 (protocadherin 20)
- CACNG6 (calcium voltage-gated channel auxiliary subunit gamma 6)
- TP73 (tumor protein p73)
- MTHFR (methylenetetrahydrofolate reductase)
- MLF1 (myeloid leukemia factor 1)
- LCN2 (lipocalin 2)
- EFHB (EF-hand domain family member B)
- THNSL2 (threonine synthase like 2)
- GPNMB (glycoprotein nmb)
- LRRTM2 (leucine rich repeat transmembrane neuronal 2)
- PROCR (protein C receptor)
- TMCC3 (transmembrane and coiled-coil domain family 3)
- MARK4 (microtubule affinity regulating kinase 4)
- ATP5PO (ATP synthase peripheral stalk subunit OSCP)
- NUTM2E (NUT family member 2E)
- PDSS1 (decaprenyl diphosphate synthase subunit 1)
- DOCK7 (dedicator of cytokinesis 7)
- DDX50 (DExD-box helicase 50)
- MAGIX (MAGI family member, X-linked)
- REM2 (RRAD and GEM like GTPase 2)
- BAX (BCL2 associated X, apoptosis regulator)
- EPHX3 (epoxide hydrolase 3)
- PPP4R1 (protein phosphatase 4 regulatory subunit 1)
- FLT3 (fms related receptor tyrosine kinase 3)
- ZNF195 (zinc finger protein 195)
- DHTKD1 (dehydrogenase E1 and transketolase domain containing 1)
- NPHP4 (nephrocystin 4)
- TAPT1 (transmembrane anterior posterior transformation 1)
- B3GALT5 (beta-1,3-galactosyltransferase 5)
- RGP1 (RGP1 partner of RAB6A GEF complex)
- BTG2 (BTG anti-proliferation factor 2)
- NPB (neuropeptide B)
- CCDC74B (coiled-coil domain containing 74B)
- SPMIP2 (sperm microtubule inner protein 2)
- PSMC6 (proteasome 26S subunit, ATPase 6)
- STRN (striatin)
- PGAP1 (post-GPI attachment to proteins inositol deacylase 1)
- FYN (FYN proto-oncogene, Src family tyrosine kinase)
- MTMR4 (myotubularin related protein 4)
- IGFLR1 (IGF like family receptor 1)
- SLC25A42 (solute carrier family 25 member 42)
- ESYT2 (extended synaptotagmin 2)
- RGS20 (regulator of G protein signaling 20)
- ST3GAL3 (ST3 beta-galactoside alpha-2,3-sialyltransferase 3)
- CHP2 (calcineurin like EF-hand protein 2)
- PIAS1 (protein inhibitor of activated STAT 1)
- ZFYVE21 (zinc finger FYVE-type containing 21)
- MFSD2B (MFSD2 lysolipid transporter B, sphingolipid)
- CLEC2L (C-type lectin domain family 2 member L)
- ENDOV (endonuclease V)
- ARL9 (ARF like GTPase 9)
